Modules of co-essential genes from genome-wide CRISPR screens of cancer cell lines (Wainberg and others, 2021)
Organism: Homo sapiens

Module 200: AKAP11, AMER2, ARL11, ATP11AUN, ATP12A, ATP7B, ATP8A2, B3GALTL, C1QTNF9, C1QTNF9B, CAB39L, CCDC169, CCDC70, CCNA1, CDADC1, CDX2, CKAP2, CLYBL, COMMD6, CPB2, CRYL1, CSNK1A1L, DCLK1, DCT, DGKH, DHRS12, DLEU7, DZIP1, ELF1, ENOX1, ESD, FGF9, FLT3, FNDC3A, FREM2, FRY, GJB2, GPALPP1, GPR12, GSX1, HSPH1, HTR2A, IFT88, IRG1, KATNAL1, KBTBD7, KCNRG, KCTD4, KIAA0226L, KPNA3, LACC1, LCP1, LECT1, LHFP, LNX2, LPAR6, LRCH1, LRRC63, MEDAG, MICU2, MPHOSPH8, MTRF1, N4BP2L1, N4BP2L2, N6AMT2, NAA16, NBEA, NEK5, NHLRC3, PABPC3, PARP4, PCDH17, PHF11, POLR1D, POSTN, PSPC1, RASL11A, RCBTB1, RCBTB2, RGCC, RNF17, RNF6, RXFP2, SACS, SERP2, SERTM1, SGCG, SHISA2, SIAH3, SLC25A15, SLC25A30, SLC46A3, SMAD9, SMIM2, SOHLH2, SPATA13, SPERT, STOML3, SUCLA2, TDRD3, TEX26, TNFRSF19, TNFSF11, TPTE2, TRIM13, TRPC4, TSC22D1, TUBA3C, UBL3, URAD, USP12, UTP14C, WASF3, ZAR1L, ZMYM2, ZMYM5
Module 201: AKAP12, APBA2, HDAC7, NABP1, RAET1E, TAS2R8, TMEM106C
Module 202 (enriched for collagen binding): ADAMTS7, AKAP13, ANKDD1A, AP3B2, BNIP2, C15orf26, C15orf59, CALML4, CD276, CELF6, CHRNB4, CORO2B, CSNK1G1, CYP1A1, DAPK2, DIS3L, DPP8, FBXL22, FBXO22, FOXB1, GOLGA6B, GRAMD2, HCN4, HERC2, HYKK, IGDCC3, IGDCC4, ISLR, ITGA11, KIAA0101, LINGO1, MEGF11, MYZAP, NOX5, PARP16, PARP6, PLEKHO2, PPIB, PTPN9, RASL12, SCAMP2, SEMA7A, SKOR1, SLC24A1, SLC51B, SMAD3, SNX22, STRA6, THAP10, THSD4, TLN2, TPM1
Module 203: AAED1, AKAP2, ALDH1A1, AUH, BARX1, C9orf153, C9orf16, C9orf43, CDK20, CTSV, ECM2, FAM120A, FBP1, FBP2, GADD45G, GNA14, GOLM1, HSD17B3, KIAA0368, KIF12, KIF27, NUTM2G, NXNL2, OGN, OR1N2, PHF2, PTBP3, ROR2, S1PR3, SEMA4D, SHC3, SPATA31E1, WDR38, ZNF169, ZNF782
Module 204: ABCD4, ABHD12B, ACOT6, AKAP5, ALDH6A1, ARG2, C14orf1, C14orf182, C14orf183, CCDC176, CGRRF1, CHURC1, CIPC, DCAF5, DHRS7, DNAL1, ESR2, FBXO34, GALNT16, GMFB, GNG2, GPX2, HEATR4, HOMEZ, KCNH5, L3HYPDH, MAP3K9, MAPK1IP1L, NIN, NOXRED1, PCNX, PELI2, PGF, PLEK2, PLEKHD1, PPP2R5E, PROX2, PTGDR, PTGER2, RGS6, RHOJ, SGPP1, SIPA1L1, SPTB, SYNDIG1L, SYNE2, TMEM229B, TMEM63C, VIPAS39, VRTN, ZBTB25, ZFYVE1, ZNF410
Module 205: AKAP7, ARHGAP18, ARMC2, C6orf203, C6orf211, CLVS2, DCBLD1, ECHDC1, ENPP1, ENPP3, EPB41L2, FABP7, FAM26D, FAM26F, HDDC2, HEY2, HTR1E, IFNGR1, IL22RA2, KIAA1919, METTL24, MOXD1, MTFR2, NKAIN2, OLIG3, OR2A4, PDE7B, PHACTR2, POPDC3, PRSS35, RSPO3, SAMD3, SGK1, SLC22A16, SLC2A12, SLC35F1, SMLR1, SOGA3, STX11, TAAR2, TAAR6, TBC1D32, TCF21, TMEM200A, TPD52L1, TRAPPC3L, VNN1, ZUFSP
Module 206 (enriched for monooxygenase activity): ACP5, ADAMTS10, AKAP8, AKAP8L, ANKLE1, C19orf38, C19orf44, C19orf80, CACNA1A, CALR, CC2D1A, CCDC105, CIB3, CLEC17A, CNN1, CYP4F12, CYP4F2, CYP4F22, DAND5, DNAJB1, DNASE2, ELAVL3, EMR2, EMR3, EPS15L1, FBXW9, GCDH, IL12RB1, IL27RA, KLF1, LPPR2, LYL1, MAN2B1, MAST1, NOTCH3, NWD1, NXNL1, OR10H2, OR7A5, OR7C1, OR7C2, P2RY11, PDE4A, PGLYRP2, PLVAP, PRDX2, QTRT1, RAB3D, RAD23A, RASAL3, RFX1, RGL3, RTBDN, SLC1A6, SLC25A42, SLC35E1, SLC5A5, SMIM7, STX10, SYCE2, TMEM205, TMEM38A, TNPO2, TSPAN16, UNC13A, YIPF2, ZNF333, ZNF433, ZNF441, ZNF443, ZNF486, ZNF490, ZNF564, ZNF625, ZNF69, ZNF878, ZSWIM4
Module 207 (enriched for regulation of protein kinase activity): BET1, BUD31, COPS6, CPSF4, CRCP, CUL1, EXOC4, LAMTOR4, LSM8, MCM7, MEPCE, NOM1, ORC5, PMPCB, POLR2J, POP7, PSMC2, RBM28, RBM33, RBM48, RFC2, RINT1, SHFM1, SPDYE2, SPDYE3, SRRT, TAF6, TNPO3, TRRAP, WBSCR22, ZNHIT1
Module 208 (enriched for global genome nucleotide-excision repair): AKIRIN1, DDI2, IPO9, NFE2L1, NGLY1, PLAA, RAD23B, TXNL1, UBC, USP14, USP15
Module 209 (enriched for ubiquitin binding): AKIRIN1, AKIRIN2, DDI2, IPO9, NFE2L1, NGLY1, PLAA, RAD23B, TXNL1, USP15, USP38
Module 210: AKNA, AP1G2, KIAA1143, KRT82, SPINK7, TPM4
Module 211: AASS, AKR1B1, CPA1, FEZF1, KLRG2, OR9A4, PODXL, THAP2, TMEM140
Module 212 (enriched for response to insulin): AKR1B15, FBXL13, GCC1, LEP, PLN, TTC26, UBE2U
Module 213 (enriched for hydrogen peroxide catabolic process): ACE, ACSF2, ADAM11, ANKFN1, ANKRD40, ATP5G1, B4GALNT2, BCAS3, BZRAP1, C17orf112, C17orf58, C17orf67, C17orf82, CA10, CA4, CACNG4, CALCOCO2, CCDC182, COIL, CUEDC1, CYB561, DGKE, EFCAB3, EPN3, EPX, FAM117A, FMNL1, GALK1, GDPD1, HLF, HOXB9, HSF5, KCNH6, KIF2B, LIMD2, LPO, LRRC37A3, LRRC46, MBTD1, MKS1, MPO, MRC2, MTMR4, MYCBPAP, NGFR, NME1, NME2, NXPH3, OR4D1, OR4D2, OSBPL7, PCTP, PLEKHM1, PNPO, PPM1E, PRR11, RNF43, RNFT1, RPS6KB1, RSAD1, SAMD14, SCPEP1, SEPT4, SGCA, SKA2, SLC16A6, SP6, SPAG9, SPATA20, STH, TBKBP1, TBX2, TBX21, TEX14, TEX2, TLK2, TOM1L1, USP32, WFIKKN2, XYLT2, YPEL2, ZACN, ZNF652
Module 214 (enriched for positive regulation of TOR signaling): AP3B1, ARL8B, BLOC1S1, C10orf32, DNAJC13, EPG5, FLCN, FNIP1, GDAP2, GNPTAB, HTT, KXD1, LAMTOR1, LAMTOR2, LAMTOR3, LAMTOR4, LOH12CR1, MIOS, MTMR6, MTMR9, NPC1, PSAP, RAB7A, RRAGA, RRAGC, SEH1L, SNAPIN, SPG21, SPNS1, TBC1D5, TSSC1, VPS16, VPS18, VPS26A, VPS29, VPS33A, VPS35, VPS39, VPS41, WDR24, WDR59
Module 215 (enriched for negative regulation of TOR signaling): AKT1S1, C12orf66, DDIT4, DEPDC5, ITFG2, LAMTOR1, MIOS, NPRL2, PTEN, SESN2, SZT2, TBC1D7, TSC1, TSC2, WDR24, WDR59
Module 216 (enriched for negative regulation of smoothened signaling pathway): AKT3, CDK4, CDKN2C, CTNND1, DESI2, RB1
Module 217 (enriched for cell-cell adhesion mediated by cadherin): ADAMTS12, ADAMTS16, ADCY2, AGXT2, AMACR, ANKH, ANKRD33B, ANXA2R, BASP1, C1QTNF3, C5orf22, C5orf28, C5orf34, C5orf42, C5orf49, C5orf51, C5orf55, C6, C7, C9, CAPSL, CARD6, CCDC127, CCDC152, CCL28, CDH10, CDH12, CDH18, CDH6, CDH9, CEP72, CMBL, CTNND2, DAB2, DAP, DNAH5, DROSHA, EGFLAM, EXOC3, FAM105A, FAM134B, FAM173B, FASTKD3, FBXL7, FBXO4, FGF10, FYB, GDNF, GHR, GOLPH3, HCN1, ICE1, IL7R, LMBRD2, MARCH11, MROH2B, MTMR12, MYO10, NADK2, NIM1K, NNT, NPR3, NSUN2, NUP155, OSMR, OTULIN, OXCT1, PAIP1, PAPD7, PDZD2, PLCXD3, PRDM9, PRKAA1, PRLR, PTGER4, RAD1, RAI14, RANBP3L, ROPN1L, RXFP3, SEMA5A, SEPP1, SLC1A3, SLC45A2, SLC6A18, SPEF2, SRD5A1, SUB1, TAS2R1, TTC23L, TTC33, UBE2QL1, UGT3A1, UGT3A2, ZFR
Module 218 (enriched for amino acid transport): ALDH18A1, ASNS, ATF4, EIF2AK4, GCN1L1, NADK2, NARS2, SLC31A1, SLC39A10, SLC3A2, SLC7A1, SLC7A5, TRPM7
Module 219: ACACB, ALDH1L2, ANKRD13A, ANO4, C12orf42, C12orf74, CCDC38, CHST11, DAO, DEPDC4, DRAM1, FAM109A, FAM71C, HVCN1, NOS1, NR2C1, NT5DC3, OAS1, PITPNM2, PMCH, RFX4, RPH3A, SELPLG, SLC17A8, SLC5A8, SSH1, TCTN1, TMEM119, TMEM233, UBE3B, WSCD2
Module 220: ALDH2, CAPS2, CKAP2, OSBPL8, SLC41A2, TNRC18
Module 221 (enriched for positive regulation of peptidyl-tyrosine phosphorylation): ALDH7A1, ARSK, C5orf15, C5orf24, EFNA5, FER, GDF9, HNRNPA0, IL3, IL5, IRF1, LYRM7, MCCC2, NUDT12, P4HA2, PCBD2, PRR16, RAPGEF6, SEPT8, SLC22A5, SOWAHA, SPATA24, SPZ1, TMED7, ZCCHC10
Module 222 (enriched for gluconeogenesis): AAED1, ALDH1A1, ALDOB, AUH, BARX1, C9orf153, C9orf43, C9orf47, CTSV, DIRAS2, ECM2, EPB41L4B, FAM120A, FBP1, FBP2, GADD45G, GALNT12, GNA14, GOLM1, HSD17B3, HSDL2, KIAA0368, KIF12, KIF27, KLF4, MSANTD3, NUTM2G, NXNL2, OGN, PALM2, PHF2, ROR2, S1PR3, SHC3, TXNDC8, ZNF169, ZNF510, ZNF782
Module 223 (enriched for protein N-linked glycosylation): ALG1, ALG14, ALG2, BUD13, C11orf57, CWF19L2, DDX10, DPAGT1, GGPS1, HYOU1, NPAT, RABGGTB, RFT1, SLC39A7, TMEM258, TRAPPC4, ZPR1
Module 224 (enriched for protein N-linked glycosylation via asparagine): ALG12, ALG3, ALG5, ALG6, ALG8, ALG9, ARF4, AUP1, C1orf27, DERL2, DNAJB11, DNAJC3, DOLPP1, DPM1, DPM2, DPM3, FAF2, HERPUD1, MANF, MPDU1, MPI, OST4, PMM2, PRDM1, SEC62, SEC63, SEL1L, SERP1, SLC33A1, STT3A, SURF4, SYVN1, TMEM41B, UBA5, UBE2G2, UBE2J1, UFC1, UFL1, UFM1, UFSP2, UGP2, XBP1
Module 225 (enriched for gamma-tubulin binding): ALG11, ARGLU1, BORA, BRCA2, CDC16, CENPJ, COG3, DIS3, EXOSC8, GTF2F2, GTF3A, MED4, MRPS31, MZT1, NUFIP1, NUPL1, POMP, RFC3, SAP18, SKA3, SUGT1, TPT1, TUBGCP3, USPL1, WBP4, ZC3H13
Module 226 (enriched for cysteine-type endopeptidase activity): ADRA2C, ALG1L, CASP1, CASP4, CTSC, ERCC4, KDELC2
Module 227 (enriched for centriolar satellite): ALKBH2, ANKRD26, BID, C2CD3, CASP2, CEP128, CEP83, CNTROB, CRADD, FOPNL, KIAA0586, KIAA0753, PIDD1
Module 228: AGBL5, ALK, ALLC, APOB, ATRAID, C2orf16, C2orf70, CCDC121, CCDC88A, CRIM1, DHX57, DPYSL5, DTNB, FNDC4, GALM, GALNT14, GAREML, GCKR, HS1BP3, IFT172, KHK, KRTCAP3, LBH, MAPRE3, OTOF, PLB1, RBKS, THUMPD2, TMEM214, TRIM54, ZNF512
Module 229 (enriched for neurotrophin TRK receptor signaling pathway): CBL, GAB1, GRB2, LZTR1, NF1, NRAS, PTPN11, RAF1, SHOC2, SOS1, SOS2, SPRED1, SPRED2
Module 230 (enriched for synaptic transmission, cholinergic): AGXT, ARL4C, ATG4B, C2orf57, C2orf82, CHRND, CHRNG, DGKD, ECEL1, EFHD1, ESPNL, FBXO36, GAL3ST2, GPR55, HDAC4, HES6, ILKAP, ITM2C, KCNJ13, KIF1A, KLHL30, NEU2, NMUR1, OTOS, PDE6D, PRLH, SH3BP4, STK25, USP40
Module 231 (enriched for complement activation): AADACL3, AGTRAP, AKR7A2, ALDH4A1, ALPL, ASAP3, ATPIF1, AUNIP, BSND, C1QA, C1QB, C1orf64, CA6, CATSPER4, CD164L2, CD52, CLIC4, ECE1, EPHA2, ESPN, EXTL1, FAM131C, FAM76A, FCN3, FUCA1, GPATCH3, GPR3, HNRNPR, HTR6, IGSF21, IL22RA1, KDF1, KIF17, LDLRAD2, LIN28A, LUZP1, MASP2, MTFR1L, MUL1, MYOM3, NBL1, NCMAP, NECAP2, NIPAL3, NPPA, NR0B2, PADI1, PADI2, PADI3, PADI4, PAQR7, PINK1, PITHD1, PLA2G5, PNRC2, PQLC2, PRAMEF7, PTAFR, RAP1GAP, RPS6KA1, RSG1, SFN, SH3BGRL3, SLC9A1, TAS1R2, TCEA3, TMCO4, TMEM222, TMEM51, TMEM57, TNFRSF1B, TRNP1, TSSK3, UBXN10, WDTC1, WNT4, XKR8, ZNF436, ZNF683
Module 232 (enriched for glycosphingolipid metabolic process): AGXT, ALPP, ANO7, ARL4C, ATG4B, BOK, C2orf82, ECEL1, ESPNL, GAL3ST2, HDAC4, HES6, ILKAP, ITM2C, KIF1A, KLHL30, NEU2, NEU4, OTOS, PRLH, PTMA, SNED1, STK25, TRPM8, USP40
Module 233 (enriched for positive regulation of protein serine/threonine kinase activity): ALS2, C2orf47, PLBD2, PPIL3, RAB11B, RALB, RFTN2
Module 234: ALS2CR12, EDEM1, SPECC1, TCL1A, TCTE3, ZC3H14
Module 235 (enriched for DNA damage checkpoint): ATR, ATRIP, BRCA2, H2AFX, HUS1, KIAA1524, MAD2L2, MCM9, MDC1, PALB2, RAD1, RAD17, RAD51B, RAD51D, RAD9A, RHNO1, RNF168, RNF8, TOPBP1
Module 236 (enriched for mRNA 3'-end processing): ALYREF, API5, CHTOP, DDX39B, POLDIP3, RBM33, SARNP, THOC5, THOC6, THOC7
Module 237 (enriched for cyclin-dependent protein serine/threonine kinase activity): AMBRA1, CCND1, CCND3, CDK4, CDK6, CDKN2C, DYRK1A, FAM53C, GLCCI1, RB1
Module 238 (enriched for response to nutrient levels): ACACB, ALDH1L2, AMDHD1, ANO4, ATXN7L3B, C12orf74, CCDC38, CCER1, CEP290, DEPDC4, EPYC, FAM71C, GLIPR1L1, INHBE, KITLG, LTA4H, NAV3, NR2C1, RFX4, SLC17A8, TBC1D30, TMEM5, TPH2, USP44
Module 239 (enriched for cholesterol efflux): ABCG4, AMICA1, ANKK1, APOA1, BACE1, BLID, C11orf88, CCDC153, CLDN25, CRYAB, DSCAML1, FOXR1, GUCY1A2, HTR3A, IGSF9B, MFRP, MPZL2, MPZL3, NXPE1, NXPE4, PDZD3, PHLDB1, PVRL1, RNF214, TECTA, THYN1, TMEM136, UBASH3B, UPK2
